BRD-K40175214_torin-1_MDAMB231_24_h_3.33_um
Homo sapiens, Harmonizome dataset LINCS L1000 CMAP Signatures of Differentially Expressed Genes for Small Molecules

Set type: small molecule perturbation
Association: gene-small molecule associations by differential expression of gene following small molecule perturbation
Measurement: gene expression by L1000 assay

Increased expression (60):
MAGEA3, WASHC4, CCL18, KIZ, LXN, IL6ST, NEAT1, GPX3, PLCB1, CTSB, TPP1, ITGAV, SCAMP1, TOM1L1, CYP3A5, VPS41, ABCA1, IL1R1, VCAN, VAT1, GOLGA8B, COL4A1, SQSTM1, NOP53, FZD5,
KCTD12, CBLB, NPIPB3, LDLR, MXI1, DEPP1, SULF1, SULT1C2, CTSE, N4BP2L1, TFPI, GBP2, 1060P11.3, SPAG9, GPNMB, CIAO3, SNHG32, CD55, KLHL24, FN1, PCMTD2, NEU1, EFEMP1, NUPR1, DDR1,
BCAS3, SULT1A1, JAM3, IDS, TMEM100, STAT6, ITPR3, ICAM1, SGK1, MAFF

Decreased expression (50):
ADCY1, C11orf24, CCNA2, CCND1, CDC25A, CDC7, CENPU, COL1A1, DTL, EI24, EPB41L3, EREG, FEN1, FEZ1, GAL, GINS2, H2AX, ICMT, IGLL3P, IKZF1, KIF20A, KRT14, KRT4, KRT5, LMNB1,
MCM3, MELK, MLLT11, MSRA, MYBL1, MYBL2, MYCBP, NPY, NUSAP1, PAK6, PARP2, PCNA, PPP1R3C, PRC1, PSPH, RTN1, S100A2, SLC75A1, SPATS2L, SRM, TUBA4A, TUBG1, UAP1, UBR7, ZW10
